# furaltadone-2554

Organism: Homo sapiens
Source: Harmonizome dataset CMAP Signatures of Differentially Expressed Genes for Small Molecules
Set type: small molecule perturbation
Association: gene-small molecule associations by differential expression of gene following small molecule perturbation
Measurement: gene expression by microarray

Increased expression (99):
- LARP7 (La ribonucleoprotein 7, transcriptional regulator)
- IRF5 (interferon regulatory factor 5)
- E2F5 (E2F transcription factor 5)
- REC8 (REC8 meiotic cohesin complex component)
- GNG7 (G protein subunit gamma 7)
- STAG3L4 (STAG3 cohesin complex component like 4 (pseudogene))
- DYRK2 (dual specificity tyrosine phosphorylation regulated kinase 2)
- CFAP410 (cilia and flagella associated protein 410)
- FLJ11292
- FOXG1 (forkhead box G1)
- CD160 (CD160 molecule)
- SEC61A2 (SEC61 translocon subunit alpha 2)
- HIPK3 (homeodomain interacting protein kinase 3)
- CACNA1G (calcium voltage-gated channel subunit alpha1 G)
- MYL4 (myosin light chain 4)
- SPART (spartin)
- PKP3 (plakophilin 3)
- ST3GAL4 (ST3 beta-galactoside alpha-2,3-sialyltransferase 4)
- CDKL3 (cyclin dependent kinase like 3)
- DCN (decorin)
- ATP9A (ATPase phospholipid transporting 9A)
- CLCA1 (chloride channel accessory 1)
- PKP4 (plakophilin 4)
- TMEM140 (transmembrane protein 140)
- ARL2BP (ARF like GTPase 2 binding protein)
- COL1A2 (collagen type I alpha 2 chain)
- CDK17 (cyclin dependent kinase 17)
- CADM4 (cell adhesion molecule 4)
- ZNF492 (zinc finger protein 492)
- GSN (gelsolin)
- RBFOX1 (RNA binding fox-1 homolog 1)
- LY6G6C (lymphocyte antigen 6 family member G6C)
- TP53I3 (tumor protein p53 inducible protein 3)
- ZFYVE9 (zinc finger FYVE-type containing 9)
- BLTP3B (bridge-like lipid transfer protein family member 3B)
- PPP4R4 (protein phosphatase 4 regulatory subunit 4)
- KCNJ15 (potassium inwardly rectifying channel subfamily J member 15)
- APBB2 (amyloid beta precursor protein binding family B member 2)
- TMOD1 (tropomodulin 1)
- RAB27B (RAB27B, member RAS oncogene family)
- GSPT1 (G1 to S phase transition 1)
- FGF22 (fibroblast growth factor 22)
- HOMER3 (homer scaffold protein 3)
- MEFV (MEFV innate immunity regulator, pyrin)
- DAB2 (DAB adaptor protein 2)
- MUC8 (mucin 8)
- ID3 (inhibitor of DNA binding 3)
- POU5F1P3 (POU class 5 homeobox 1 pseudogene 3)
- KLHL20 (kelch like family member 20)
- PROS1 (protein S)
- GNL3LP1 (G protein nucleolar 3 like pseudogene 1)
- EFNA3 (ephrin A3)
- B3GALNT1 (beta-1,3-N-acetylgalactosaminyltransferase 1 (Globoside blood group))
- CAMKK2 (calcium/calmodulin dependent protein kinase kinase 2)
- YY2 (YY2 transcription factor)
- PDLIM5 (PDZ and LIM domain 5)
- CD59 (CD59 molecule (CD59 blood group))
- CDC14B (cell division cycle 14B)
- THPO (thrombopoietin)
- ATF7IP (activating transcription factor 7 interacting protein)
- CDC25C (cell division cycle 25C)
- ATP10B (ATPase phospholipid transporting 10B (putative))
- DRD2 (dopamine receptor D2)
- ARHGAP1 (Rho GTPase activating protein 1)
- ACOX1 (acyl-CoA oxidase 1)
- MTSS1 (MTSS I-BAR domain containing 1)
- SP1 (Sp1 transcription factor)
- HNRNPUL2 (heterogeneous nuclear ribonucleoprotein U like 2)
- FST (follistatin)
- GPD2 (glycerol-3-phosphate dehydrogenase 2)
- AHCYL2 (adenosylhomocysteinase like 2)
- HDGFL3 (HDGF like 3)
- MVP (major vault protein)
- MR1 (major histocompatibility complex, class I-related)
- PDE12 (phosphodiesterase 12)
- SV2B (synaptic vesicle glycoprotein 2B)
- ACRV1 (acrosomal vesicle protein 1)
- AGMAT (agmatinase (putative))
- JPT2 (Jupiter microtubule associated homolog 2)
- PROC (protein C, inactivator of coagulation factors Va and VIIIa)
- KLF3 (KLF transcription factor 3)
- PCSK6 (proprotein convertase subtilisin/kexin type 6)
- SLC35F5 (solute carrier family 35 member F5)
- PDLIM4 (PDZ and LIM domain 4)
- SRSF5 (serine and arginine rich splicing factor 5)
- TPD52L1 (TPD52 like 1)
- RGS10 (regulator of G protein signaling 10)
- ZNF155 (zinc finger protein 155)
- ARL15 (ARF like GTPase 15)
- ZNF639 (zinc finger protein 639)
- MAPT (microtubule associated protein tau)
- RNGTT (RNA guanylyltransferase and 5'-phosphatase)
- SLC9D1 (solute carrier family 9 member D1)
- ANK3 (ankyrin 3)
- ERC2-IT1 (ERC2 intronic transcript 1)
- ZNF549 (zinc finger protein 549)
- SLITRK5 (SLIT and NTRK like family member 5)
- TAF13 (TATA-box binding protein associated factor 13)
- KLF12 (KLF transcription factor 12)

Decreased expression (95):
AKTIP, AMT, AP1G2, AP5S1, C14orf93, C1orf159, C21orf91, C5AR1, CBX8, CD69, CDON, CEP295, CEP97, CHST8, CLCF1, COL4A2, CPNE7, CRIP1, CRYGC, CUL9, CYP2W1, DBF4B, DYM, EEF1A2, EEF1AKMT3,
ELOA2, EOGT, FMO4, FURIN, GNG3, GPR3, H1-6, HOXC8, HYAL3, IGKV3-20, IL12RB1, IL1RAPL2, INO80D, LAX1, LIN7B, LOC100287590, LOC729164, LPAR6, LRRC20, LYPLA2P1, MPZ, MX2, MYH15, NCKAP1L, NECAB3,
NPFFR1, NPIPB3, OTUD3, PDPR, PHC1, PITX2, PLEKHM2, PLTP, PPFIA4, PPP1R3C, PPT2, PRSS53, PTGIR, RAB13, RAB3IL1, RPAP1, SCAMP4, SCN10A, SEC31B, SH2D3C, SIRT2, SLFN12, SNX15, SPACA9, STARD8,
STBD1, STIMATE, STX1A, SV2A, TNFRSF8, TNNT1, TOR4A, UBQLN4, UCN, UNC119, USP27X, VWA1, ZC3H12A, ZKSCAN3, ZNF280A, ZNF428, ZNF665, ZNF667, ZNF675, ZNF76
